RFK
Homo sapiens, CM4AI KOLF21J CRISPRi Gene Perturbation Atlas, Harmonizome

Up-regulated genes (259):
ABCA8, ABRA, ADAM33, AKR1C2, ALDH8A1, ALK, AMDHD2, ANGPTL5, ANGPTL6, ANKRD54, AP1M1, APOD, APRT, AQP1, ARL14EPL, ASB4, ATP13A5, ATP5F1B, ATXN3, BBS10, BCL2A1, BEX4, BMP5, BSX, C15orf62,
C1orf87, C1QTNF8, C22orf42, C2CD4B, C3orf80, C5orf46, C9orf57, CA1, CAPS2, CASP4, CCDC87, CD274, CD8B, CDCP2, CDK13, CEACAM20, CEACAM8, CELA1, CFAP276, CHRM1, CHRNA1, CHRNG, CLEC4D, CLEC4F, CNOT3,
CNTRL, COL6A5, COX4I2, COXFA4L2, CRX, CSNK2A3, CST1, CST11, CSTA, CT55, CTRC, CTXN2, CX3CR1, CYP3A4, CYP4B1, CYSLTR1, DDX10, DDX21, DLK1, DMRTA2, DNAAF1, DRICH1, DTD1, DYSF, E2F8,
EDAR, EIF3J, EIF4E1B, ELK4, EPX, ESM1, EVPLL, EXOC3L4, EZHIP, F2R, FAM240A, FGF9, FIBIN, FKBPL, GAB4, GALNT5, GATA5, GBP6, GFI1, GGT6, GJB2, GLYAT, GMFG, GNLY, GOLGA6A,
GOLGA6C, GPATCH1, GPR149, GPR37L1, GPR52, GPR55, GPR62, GSC, GZMM, H3-3B, HCST, HNRNPU, HTR1B, IFT20, IGFN1, IHH, IL17REL, IL31RA, IL36G, IL5, IMPG1, IMPG2, IPO4, IRF8, ISLR2,
ISOC2, ITGB3, KCNK4, KCTD1, KDM6A, KLK15, KLRK1, LAMB1, LAMB4, LGI1, LPO, LRATD1, LRG1, LRGUK, LRRC15, LRRC43, LRRC74B, LRRIQ4, LSM7, MAGIX, MALSU1, MEIKIN, MEST, METTL26, MMP27,
MRPS10, MS4A18, MSMP, MTMR11, MTUS1, MUSTN1, NANOS2, NAT16, NBPF11, NFE2, NHSL2, NKAIN3, NNMT, NOA1, NPAS4, NUP153, OBSL1, OLIG2, OR14A16, OR1F1, OR1L8, OR3A1, OR52A5, OR5A1, OR5B2,
OR5V1, OTOF, OXNAD1, P2RY6, PCDHA2, PDCD1, PDIA2, PDZD9, PFKFB3, PHF1, PIWIL3, PM20D2, POU2AF1, PRDM13, PRSS54, PSG8, PSMA1, PTPN12, RAB44, RAX2, RIPOR1, RNF157, RNF222, RPL21, RPL7,
RPL8, RPS15, RPS15A, RPS24, S100G, SCGB1D4, SEC14L1, SGCG, SIGLEC1, SIGLEC7, SIN3B, SIX3, SLC22A24, SLC39A12, SMIM31, SNRNP70, SNX31, SOX18, SP140L, SPINK13, SPINK4, SPMAP2L, SRP54, SRP9, ST6GALNAC1,
STAG3, TARBP2, TBC1D26, TEKT1, TEKT5, TEX13B, TIMM17A, TIMP1, TMEM126A, TMEM161B, TMEM177, TMEM31, TMPRSS3, TNFRSF12A, TPBGL, TPH1, TPPP3, TRIM55, TRIM60, TRPV5, TTLL5, UBA52, USP17L2, UTS2, VTN,
WNT7A, WNT8B, ZNF230, ZNF491, ZNF593, ZNF761, ZNF813, ZNF846, ZP1
